Gene set: CPC013 PC3 6H-BRD-K74133369-10.0
Species: Homo sapiens
Database: Enrichr library LINCS L1000 Chem Pert
Set type: genes differentially expressed after treatment with a drug or compound
Resource: https://clue.io/

Up-regulated or higher (20):
ADCY2 C2CD5 CCND2 RFPL2 RPL18 PTK2B KCNN4 PLXNA1 PPP1R14B PLXDC1 FAM149B1 EDA2R CPD ATXN10 ASRGL1 RAD50 CEP76 CDH3 AP1S1 ADH5

Down-regulated or lower (15):
- MSRA (methionine sulfoxide reductase A)
- ATXN7L1 (ataxin 7 like 1)
- CAPRIN1 (cell cycle associated protein 1)
- SNTB2 (syntrophin beta 2)
- GOLGA1 (golgin A1)
- TFDP1 (transcription factor Dp-1)
- PGRMC1 (progesterone receptor membrane component 1)
- NMT1 (N-myristoyltransferase 1)
- LHX1 (LIM homeobox 1)
- LPGAT1 (lysophosphatidylglycerol acyltransferase 1)
- CDKN1C (cyclin dependent kinase inhibitor 1C)
- CDC42 (cell division cycle 42)
- SEC61A2 (SEC61 translocon subunit alpha 2)
- FAM13A (family with sequence similarity 13 member A)
- EID1 (EP300 interacting inhibitor of differentiation 1)
